Organism: Homo sapiens
Source: Harmonizome dataset Carcinogenome Chemical Perturbation Carcinogenicity Signatures
Set type: small molecule perturbation
Association: gene-small molecule perturbation associations by differential expression of gene following small molecule perturbation
Measurement: gene expression by L1000 assay

Increased expression (74):
PPARG, CNPY3, UBQLN2, CLPX, LRP10, TRIB3, SFTPB, NUDT9, INPP1, CBR3, MVP, ABCC5, ATP11B, DCUN1D4, EIF4EBP1, DDIT4, P4HTM, ABHD6, GLRX, ZFP36, CCDC92, SQSTM1, MTHFD2, AMDHD2, RFNG,
POLD4, SEPTIN10, RELB, DNAJB2, UFM1, MAPKAPK2, GRB10, ACOT9, MAP7, GTPBP2, SHC1, RAP1GAP, PRKCD, CHN1, NPDC1, ETS1, PYCR1, PNKP, TIAM1, YIPF3, DSG2, TIMP2, CYCS, CAMTA2, STAP2,
NR3C1, GATA3, SLC67A1, KCNK1, LPGAT1, FOXO4, CAB39, GFPT1, ARHGEF2, BPHL, CD55, MBNL2, KIFBP, AARS1, BICRAL, RNF125, RNF11, ITGB5, GHR, SH3GL3, NPC1, IKBKE, HERPUD1, TMEM50A

Decreased expression (94):
- CDC20 (cell division cycle 20)
- LDHD (lactate dehydrogenase D)
- IARS2 (isoleucyl-tRNA synthetase 2, mitochondrial)
- UBE2C (ubiquitin conjugating enzyme E2 C)
- MELK (maternal embryonic leucine zipper kinase)
- PSRC1 (proline and serine rich coiled-coil 1)
- YTHDF1 (YTH N6-methyladenosine RNA binding protein F1)
- PLK1 (polo like kinase 1)
- CCNB1 (cyclin B1)
- MYBL2 (MYB proto-oncogene like 2)
- CDK1 (cyclin dependent kinase 1)
- NUP93 (nucleoporin 93)
- LSM6 (LSM6 homolog, U6 small nuclear RNA and mRNA degradation associated)
- TOP2A (DNA topoisomerase II alpha)
- HAT1 (histone acetyltransferase 1)
- PLEKHJ1 (pleckstrin homology domain containing J1)
- SUV39H1 (SUV39H1 histone lysine methyltransferase)
- ADI1 (acireductone dioxygenase 1)
- TCERG1 (transcription elongation regulator 1)
- CDC25B (cell division cycle 25B)
- CCNA2 (cyclin A2)
- TCTN1 (tectonic family member 1)
- B4GAT1 (beta-1,4-glucuronyltransferase 1)
- BUB1B (BUB1 mitotic checkpoint serine/threonine kinase B)
- AURKB (aurora kinase B)
- YKT6 (YKT6 vesicular SNARE protein)
- TARBP1 (tRNA guanosine 2 -O-methyltransferase TARBP1)
- POLR1A (RNA polymerase I subunit A)
- NGRN (neugrin, neurite outgrowth associated)
- CCNB2 (cyclin B2)
- PGAM4 (phosphoglycerate mutase family member 4)
- NUP85 (nucleoporin 85)
- ISOC1 (isochorismatase domain containing 1)
- ITGB1BP1 (integrin subunit beta 1 binding protein 1)
- BIRC5 (baculoviral IAP repeat containing 5)
- TSEN2 (tRNA splicing endonuclease subunit 2)
- HMGCR (3-hydroxy-3-methylglutaryl-CoA reductase)
- LBR (lamin B receptor)
- NFKBIA (NFKB inhibitor alpha)
- KIF11 (kinesin family member 11)
- SLC7A5 (solute carrier family 7 member 5)
- STMN1 (stathmin 1)
- DNAJA3 (DnaJ heat shock protein family (Hsp40) member A3)
- DLGAP5 (DLG associated protein 5)
- ASF1B (anti-silencing function 1B histone chaperone)
- FANCG (FA complementation group G)
- POLE2 (DNA polymerase epsilon 2, accessory subunit)
- CHEK2 (checkpoint kinase 2)
- NFIL3 (nuclear factor, interleukin 3 regulated)
- FANCI (FA complementation group I)
- ASPM (assembly factor for spindle microtubules)
- RACGAP1 (Rac GTPase activating protein 1)
- NUP107 (nucleoporin 107)
- PSMD10 (proteasome 26S subunit, non-ATPase 10)
- TLCD3A (TLC domain containing 3A)
- PTPRK (protein tyrosine phosphatase receptor type K)
- NCAPD2 (non-SMC condensin I complex subunit D2)
- NSDHL (NAD(P) dependent 3-beta-hydroxysteroid dehydrogenase NSDHL)
- ERCC6L (ERCC excision repair 6 like DNA helicase)
- PPIH (peptidylprolyl isomerase H)
- MAD2L1 (mitotic arrest deficient 2 like 1)
- DHX29 (DExH-box helicase 29)
- ELAC2 (elaC ribonuclease Z 2)
- SPDL1 (spindle apparatus coiled-coil protein 1)
- CDCA8 (cell division cycle associated 8)
- KIF4A (kinesin family member 4A)
- FIRRM (FIGNL1 interacting regulator of recombination and mitosis)
- KIF14 (kinesin family member 14)
- MFAP1 (microfibril associated protein 1)
- ZDHHC6 (zDHHC palmitoyltransferase 6)
- RPS4Y1 (ribosomal protein S4 Y-linked 1)
- PTTG1 (PTTG1 regulator of sister chromatid separation, securin)
- S100A4 (S100 calcium binding protein A4)
- TPX2 (TPX2 microtubule nucleation factor)
- DDB2 (damage specific DNA binding protein 2)
- DNM1L (dynamin 1L)
- HOXA6 (homeobox A6)
- SNRNP25 (small nuclear ribonucleoprotein U11/U12 subunit 25)
- OIP5 (Opa interacting protein 5)
- DCK (deoxycytidine kinase)
- SNX11 (sorting nexin 11)
- GTF2A2 (general transcription factor IIA subunit 2)
- NCAPG2 (non-SMC condensin II complex subunit G2)
- PRC1 (protein regulator of cytokinesis 1)
- KIFC1 (kinesin family member C1)
- THAP11 (THAP domain containing 11)
- HMMR (hyaluronan mediated motility receptor)
- AURKA (aurora kinase A)
- TIMM10 (translocase of inner mitochondrial membrane 10)
- RPIA (ribose 5-phosphate isomerase A)
- HOXA5 (homeobox A5)
- TLR4 (toll like receptor 4)
- ZWINT (ZW10 interacting kinetochore protein)
- MRPL39 (mitochondrial ribosomal protein L39)

Gene set: CRCGN014_HEPG2_24H:O03
tricresyl phosphate 40.0 um perturbation at 24 h in HEPG2 (Carcinogenome)
